# Hydrocortisone-56 mg/kg in Corn Oil-Rat-Kidney-1d

Organism: Rattus norvegicus
Source: Enrichr library DrugMatrix
Set type: genes differentially expressed in rat or human cells and tissues after a compound
Resource: https://ntp.niehs.nih.gov/drugmatrix/

Up-regulated or higher (326):
Cpt1a Rab11fip5 Dus1l Cdo1 Slc25a30 Rsad2 Cdv3l1 LOC679725 Rpl10 Smim14 Rps20 Ndufa5 Naxd P4ha1 Atp6v1h Ankrd37 Oas1k Map3k12 Tmem50b Tmed2 Stat2 Sdhd Usp18 Hand1 Pck1
Bckdhb Nupr1 Pklr Sult1a1 Rpp14 Chd1l RGD1561181 Fbp1 Wls Slc25a4 Pnp Cstb Ifi35 Pttg1ip Cp Ifit2 Lrpap1 Samd9 Sp110 Cxcl10 Pts Uap1l1 Ivd Pxmp2 Secisbp2l
Serpini2 Cox5a Npm1 Tns1 Timm23 Mrps35 Hmga2 Vmp1 Klf9 Tacr1 Lyplal1 Atp5f1a Rhoc Trak1 Rab5if Parp9 Slc7a7 Slc6a8 Ip6k1 Rps17 Slc25a45 Mtch2 Tst Wdfy1 Rbm8a
Gsta2 Cryab Gamt Glod5 Comt Atp5f1d Uqcrh Bpnt1 Lrpprc Fhl1 Rpl32 Ccn2 Trex1 LOC100910973 Txndc12 Sypl1 Acta2 Mdh2 Nlgn2 Ak4 Dst Hacl1 Irf7 Atp6v1a Hspa8
Iah1 Cycs Mrpl17 Mpc1 Nr1h3 Bex3 Irf9 C1qbp Baat Eif2s1 Ddx6 Mrps7 Hibadh Inhbe Herpud1 Fh Ugp2 LOC120101643 Tpt1 Hspe1 Cmtr1 Ctss Spp2 Akr1b1 Atp5f1c
Slc7a9 Ggh Cd63 Atp5pb Psma2 Pbld1 Hspa5 Popdc2 Txnip Chst10 RGD1565889 Chordc1 Dpp7 Gdi2 Ldhb Atp5mc2 Rarres2 Psmd2 Atp5mc3 Phb2 Serp1 Hp Gldc Cpd Slc6a12
Anxa1 Gpx3 Zc3h15-ps3 Xylb Selenop Mgst1 Prodh1 Pgam1 Nptxr Mccc1 Suclg1 Mrpl28 LOC690109 Ppp3r1 Spats2l Fmo3 RT1-DMa Mgat3 Gstm1 Gsta3 Sertad1 Ifit3 C1qc Pgk1 Lgals3bp Ifit1
Slc27a2 P4hb Echs1 Swi5 Eif2s2 Ndfip1 Dpp4 Tmem50a Atp6ap2 Rdh16 Mrps31 Adh1c Hk1 Rpsa Slc4a4 Cyp4a8 Slc25a3 Adi1 Ndufb11 Ccng1 LOC103690178 Pgcka1 Ube2l6 Nlrp6 Shisa5
Apoe Eci3 Mrfap1 Dsp Psat1 C17h6orf62-ps1 Psmd11 Etf1 Sdhb Capn15 C1qb Ltap1 Slc3a2 Epcam Gclm Atp6v0b Slc25a10 Mfge8 Galnt2 Auh Vps51 Slc22a19 Mrps23 Hrg Rhcg
Csad Ndufa3 C18h18orf32 Pdk2 Tmbim6 Fkbp5 Aldh3a2 Nat8f3 Atp6v1f Degs1 Dapk1 Ndufs7 Ghdc Unc5a Sptbn1 Shmt2 Tagln Slco1a1 Furin Rab11b Ldha Idh3g Manf Slc22a5 Igfbp3
Sephs1 Stat1 Nr1h4 Gramd1b Pnpla2 Pecr Psme2 Uso1 Srsf5 Atp5mf Calb1 Ivns1abp Atp5po Ncbp1 Bzw1 Tbca Snx5 Clcnka Ptgds Plau Apcs Perp Uqcrc2 Abhd17c Cisd1
Cmpk2 Atp5mc1 Stat3 Mgp Psme1 Ctsd Isyna1 Atad1 Psma6 Nr1d2 Helz2 Rnpep Immt Acadvl Glul Gnmt Fam120a Eef1b2 Sec11a Alb Parp14 Msrb1 Rpl6 Adora3 Rps6kl1
Slc6a18 Selenof C1qa Oasl Cldn3 Cox14 Ftcd Plekhb2 Dstn Zfp354a Mrps5 Dgkg Jagn1 Csrp1 Arg2 Spp1 Sert1 Sar1b Ndufb8 Btf3 Ube2b Gsr Slc37a4 Akr7a3 Ahcy

Down-regulated or lower (274):
Aadat, Acaa1b, Acadl, Acadm, Acsl4, Acy1, Agxt2, Ak3, Akr1a1, Alad, Alas2, Aldh6a1, Amacr, Anapc5, Ankrd10, Ankrd13c, Anp32a, Anp32e, Anpep, Ap2m1, Arap1, Arl2bp, Arpin, As3mt, Aspa,
Atp1b1, Atp6v0e2, Atrnl1, Babam2, Bkgd, Bmal1, Bnip3l, Bsg, C13h1orf115, C5h1orf210, Calm3, Calml4, Camk2n1, Cbs, Ccdc47, Cd74, Cdadc1, Cdc42, Cdc50a, Cdk1, Cela1, Ces1e, Cfl1, Chchd3, Churc1,
Cib1, Cndp1, Cnot10, Cnpy3, Col4a5, Col6a3, Copb2, Coprs, Cops4, Cops9, Cotl1, Cox19, Cox7a2l, Cpeb4, Crocc, Crym, Cryz, Csde1, Ctbp1, Ctsh, Cwc27, Cx3cl1, Cxcl12, Cxcl16, Cyp2e1,
Dao, Dcxr, Decr1, Defb1, Dio1, Dnaaf9, Dusp11, Dusp3, Dync1li2, Echdc2, Eef2, Egf, Ehd1, Emc10, Emc3, Eri1, Erp29, Esd, Espn, Ethe1, Fads1, Fbln5, Flna, Fmo1, Fth1,
Fuom, Fxyd2, Gadd45a, Galnt11, Gapvd1, Gatm, Gbe1, Glmp, Gng13, Gpm6a, Grhpr, Gss, Gstp1, Gstt3, Gucy1b2, H1f0, Haao, Hao2, Hbs1l, Hexa, HIAT1, HIST1H4B, Hmgn1, Hmgn3, Hnrnpm,
Hoga1, Ibsp, Igfbp2, Igfbp5, Inmt, Ints14, Kank1, Kdelr1, Kiaa1191, Kifc1, Klc1, Kmo, Kmt5a, Krt7, Lactb2, Larp4b, Lhpp, LOC494529, LOC685548, Lrp2, Ltbp4, Luc7l2, Lypla1, Maged2, Map4k3,
Marcks, Mbd3, Mesd, Mgat4b, Mif, Mkln1, Mmp9, Mpnd, Mpp1, Mrpl16, Mrps12, Myh9, Nap1l4, Ndrg1, Nedd8, Nid2, Ninj1, Nipsnap1, Nit1, Nnt, Nomo1, Nr0b2, Nrep, Nudt16l1, Odc1,
Oplah, Osgin1, Pacc1, Palm2akap2, Pamr1, Park7, Pccb, Pcolce, Pdia5, Pfdn5, Pkig, Plbd2, Plpbp, Pnrc1, Ppm1b, Ppp1ca, Prc1, Prelid1, Prkar2a, Prkra, Prodh2, Prph, Psmc2, Psph, Ptcd3,
PTHR1, Puf60, Pxmp4, Rab29, Rbbp6, Rbbp7, Rbis, Rbp1, Ren, Retsat, Rhoa, Rida, Rnf5, Rnh1, Rpl12, Rpl23, Rpl29, Rpl39, Rps15, Rps3a, Rps6, Rps8, RT1-Da, S100a16, S100a4,
Sccpdh, Scnm1, Scp2, Selenbp1, Serbp1, Serf2, Skap2, Slc16a1, Slc22a1, Slc22a12, Slc22a18, Slc22a2, Slc25a52, Slc39a8, Slc3a1, Snx3, Snx6, Son, Sostdc1, Sparc, Stmn1, Tarbp2, Tff3, Thnsl2, Timm13,
Tln1, Tmem134, Tmem256, Tmlhe, Tmpo, Tnc, Tpcn1, Trappc1, Tsc22d1, Tuba1b, Tubb4b, Tubb5, Txn1, Tyrobp, Umod, Usp5, Vdac2, Wdr1, Yipf1, Ywhag, Zeb1, Zfp219, Zfp36l1, Zfp746
